Organism: Homo sapiens
Source: Enrichr library LINCS L1000 Chem Pert Consensus Sigs
Set type: genes differentially expressed after treatment with a drug or compound
Resource: https://maayanlab.cloud/sigcom-lincs/#/Download

Up-regulated or higher (246):
OAS3, EPB41L1, AREG, OAS1, IRS2, LGALS3, HSPA6, RUBCN, S100A7, MNDA, TMED9, IRF7, PRPF4, APOBEC3G, GATA3, MYBPC1, PFKP, SPRED2, DKK1, EIF5A, NDRG4, IFI6, MSX1, PEG3, ANXA5,
AKR1C3, PPP1CC, SCPEP1, COL5A1, RAB29, HNRNPA0, CST3, PMP22, GABRE, WT1, SMAD1, CRIP1, ALCAM, MICAL2, TCEAL9, APH1A, RARRES1, DPYSL2, BHLHE41, CST1, CEACAM5, APOA1, SPINK1, ADO, CLTB,
TSPYL5, U2AF1, KLF4, HSD17B2, RNH1, PPFIBP2, EIF5, DUSP5, KRT7, ARMCX3, DCN, FTH1, E2F2, DLST, FAIM2, PTN, ERAP1, ITGB4, ACTN1, CREB3L1, PLAAT3, EIF2S3, DDIT3, SYT11, VEGFC,
MX1, CTBP2, ACKR3, AHNAK, OLFML1, WSB2, FOSL1, BAG3, STC2, CTSK, TCF4, IL15RA, CRISP3, COL10A1, FABP6, SFRP4, ADD3, OPTN, P4HTM, TUBB6, ZFPM2, IL1RN, SAMHD1, HSP90B1, KRT18,
TBX3, FGFR1, EIF2S2, SLC2A3, PHF20, CSTA, MMP12, INAVA, PDGFRA, GDF15, CCNB1, HNMT, DLK1, STX1A, GRB7, SULF1, HBEGF, ASPN, GPX2, TCN1, LHFPL6, CLGN, CORO1C, BCL6, PIP,
COL15A1, SEMA3C, FMO1, NTRK2, SULT1C2, ALOX5, UCHL1, ANXA6, XPNPEP1, ZEB1, HEPH, CAP1, SOX9, PEA15, TIMM9, SCGB2A2, SPRY2, MXRA8, SSPN, CDKN1B, CEBPG, LGR5, LGALS2, PTGER4, GSDMB,
ADAMTS5, GDI2, ADAM12, SLC38A1, PDIA3, VNN1, LMCD1, PLCL1, COL5A2, SPOCK1, HSPA8, SEMA5A, EFHD1, IGFBP1, GLIPR1, FGF1, COL3A1, SQSTM1, GABRP, SESN1, AMDHD2, CHFR, MX2, JAG1, CYP26B1,
GSPT2, CDC42SE1, PCBP2, SERPINA1, CEACAM1, COX7A1, GNS, IGFBP5, EPHB3, RRP12, FUT8, AMIGO2, RTL8C, CHMP4A, FADS3, SERPINB9, KRT23, LY6E, PXDN, CA2, CRIP2, TLR4, GCH1, DNAJA3, AKAP12,
DTX4, ALDH1A2, PAN2, PRKCA, AFP, SIDT2, HOXC6, AKR1B10, VCAN, IL6, SCGB1D2, CLEC4A, MARCKS, GOLM1, TMC5, PCDH9, CYP11A1, SERPINB5, SOBP, PHLDA1, ACTA2, GJA1, EEF1A2, ADIRF, IFI44L,
PSCA, SPINT2, KAZN, CACNA1D, CXCL12, SMCO4, SRC, KRT19, BEX4, MFAP5, PCYOX1L, NKX3-1, MPO, TFRC, PNMA8A, P4HB, ISLR, F5, HOXB6, CD86, CYBB

Down-regulated or lower (249):
AASDHPPT, ABCA8, ACAA2, ACAT1, ACOT13, ACSL3, ACTG2, ADCY9, ADGRA3, ADGRL2, ADH5, AGL, AHNAK2, AK1, AMD1, AMPD3, ANXA1, APMAP, APOC1, AQP1, AQP3, ATP1A2, ATP5F1D, AURKA, AVL9,
BAHCC1, BDH2, BMI1, BMP5, BTBD3, C1QB, C4BPA, C6, C7, CAB39, CACNA2D2, CAMP, CAPZA2, CAV1, CD163, CEP57, CEP70, CHI3L1, CHL1, CHST1, CIT, CKS2, CLDN5, CLEC2B, COBL,
COL18A1, COX7A2, COX7B, COXFA4, CPM, CSRP1, CSRP2, CTSC, CTSV, CXADR, CXCL14, CXCL9, CYLD, CYP2A6, CYP51A1, DEFA4, DEPDC1, DES, DOCK4, DPM3, EAPP, EFNA1, ELOVL2, EMP3, ENDOG,
EPHA3, EXOSC4, F3, FAM149A, FASTKD3, FDPS, FLRT3, FOXF1, FOXG1, FPGS, FRYL, GNAL, GOLGA8H, GPM6B, GPNMB, GPR37, GPR88, GRB14, GRHPR, GRWD1, GYPC, GYS1, HAMP, HLA-DPB1, HLA-DQB1,
HMG20B, HMGCR, HMGCS1, HP, HPGDS, HSD17B6, IDI1, IFT25, IFT81, IMPA2, INSIG1, IQGAP2, ITGA4, ITGAE, ITPRID2, KCNJ15, KLHDC10, KRAS, LCN2, LEF1, LPAR6, LPL, LSM5, LTF, LUC7L3,
MAGEA12, MAGEA3, MAGEA6, MAOA, MAOB, MDFIC, ME2, MECOM, MFHAS1, MFSD12, MGLL, MLLT3, MPZL2, MRPS16, MRPS2, MRTFB, MSMO1, MSN, MT1E, MT1HL1, MT1X, MTRR, MTUS1, MYO1B, NCF4,
NDUFA1, NDUFA5, NDUFB1, NDUFB6, NDUFS3, NEDD4L, NEFH, NETO2, NKG7, NKX2-1, NNMT, NPTX1, NXT2, OSBPL1A, OXA1L, P2RX5, PAICS, PCK1, PDE4D, PDZD2, PGLYRP1, PHKA1, PIGG, PIGN, PIK3C2A,
PIR, PITPNC1, PLK1, PLN, PLP1, POLR1D, PRDX4, PTPRZ1, PXMP2, RAB9A, RASGRP1, RBFOX1, RBL2, RDX, RIDA, RNASE1, RPS4Y1, S100A8, SAMSN1, SASH3, SATB2, SC5D, SCD, SCGB1A1, SCYL3,
SELENBP1, SF3A2, SFRP1, SFTPB, SFTPD, SGK1, SLC39A8, SLC47A1, SLC4A4, SLC6A15, SLCO2B1, SLIRP, SLPI, SMS, SORBS1, SORD, SPINK5, SPON2, SQLE, SST, ST6GAL1, STK26, STOM, STUB1, TACSTD2,
TFPI, TFR2, TGFBR2, TIMM8B, TKT, TKTL1, TMEM131L, TMEM14B, TPSAB1, TPSB2, TRAPPC2L, TRAPPC8, TXNDC9, TYROBP, UBAC1, UFM1, UGCG, UGP2, UPB1, UQCR11, WFDC2, ZIC1, ZNF580, ZNF586

Gene list: AM-404
